BRD-K08448573_-666_MCF7_6.0_h_10.0_um
Homo sapiens, Harmonizome dataset LINCS L1000 CMAP Signatures of Differentially Expressed Genes for Small Molecules

Set type: small molecule perturbation
Association: gene-small molecule associations by differential expression of gene following small molecule perturbation
Measurement: gene expression by L1000 assay

Increased expression (92):
- 1060P11.3
- ADGRG2 (adhesion G protein-coupled receptor G2)
- APOD (apolipoprotein D)
- ARG2 (arginase 2)
- ARHGEF2 (Rho/Rac guanine nucleotide exchange factor 2)
- ASNS (asparagine synthetase (glutamine-hydrolyzing))
- ATF3 (activating transcription factor 3)
- ATF4 (activating transcription factor 4)
- BACE2 (beta-secretase 2)
- BTG1 (BTG anti-proliferation factor 1)
- CARS1 (cysteinyl-tRNA synthetase 1)
- CBS (cystathionine beta-synthase)
- CHAC1 (ChaC glutathione specific gamma-glutamylcyclotransferase 1)
- CTH (cystathionine gamma-lyase)
- CTSZ (cathepsin Z)
- CXADR (CXADR cell adhesion molecule)
- CXCL5 (C-X-C motif chemokine ligand 5)
- DDIT3 (DNA damage inducible transcript 3)
- DDIT4 (DNA damage inducible transcript 4)
- DEPP1 (DEPP autophagy regulator 1)
- DUSP1 (dual specificity phosphatase 1)
- FADS1 (fatty acid desaturase 1)
- FADS2 (fatty acid desaturase 2)
- FCGBP (Fc gamma binding protein)
- FN1 (fibronectin 1)
- GADD45A (growth arrest and DNA damage inducible alpha)
- GADD45B (growth arrest and DNA damage inducible beta)
- GARS1 (glycyl-tRNA synthetase 1)
- GDF15 (growth differentiation factor 15)
- GFPT1 (glutamine--fructose-6-phosphate transaminase 1)
- GTPBP2 (GTP binding protein 2)
- HES1 (hes family bHLH transcription factor 1)
- HLA-DPA1 (major histocompatibility complex, class II, DP alpha 1)
- HLA-DPB1 (major histocompatibility complex, class II, DP beta 1)
- HLA-DQA1 (major histocompatibility complex, class II, DQ alpha 1)
- HMOX1 (heme oxygenase 1)
- HSPA13 (heat shock protein family A (Hsp70) member 13)
- IER3 (immediate early response 3)
- IFITM1 (interferon induced transmembrane protein 1)
- IFRD1 (interferon related developmental regulator 1)
- IGFBP7 (insulin like growth factor binding protein 7)
- IGL (immunoglobulin lambda locus)
- INSIG1 (insulin induced gene 1)
- KLF6 (KLF transcription factor 6)
- KRT15 (keratin 15)
- LMO4 (LIM domain only 4)
- MARS1 (methionyl-tRNA synthetase 1)
- MCAM (melanoma cell adhesion molecule)
- MOCOS (molybdenum cofactor sulfurase)
- MSMO1 (methylsterol monooxygenase 1)
- MT1M (metallothionein 1M)
- MT1X (metallothionein 1X)
- MTSS1 (MTSS I-BAR domain containing 1)
- MYC (MYC proto-oncogene, bHLH transcription factor)
- NFIL3 (nuclear factor, interleukin 3 regulated)
- NIBAN1 (niban apoptosis regulator 1)
- NUPR1 (nuclear protein 1, transcriptional regulator)
- PAPSS2 (3'-phosphoadenosine 5'-phosphosulfate synthase 2)
- PCK2 (phosphoenolpyruvate carboxykinase 2, mitochondrial)
- PHGDH (phosphoglycerate dehydrogenase)
- PLAAT3 (phospholipase A and acyltransferase 3)
- PPOX (protoporphyrinogen oxidase)
- PRUNE2 (prune homolog 2 with BCH domain)
- PSAT1 (phosphoserine aminotransferase 1)
- PSPH (phosphoserine phosphatase)
- RARRES1 (retinoic acid receptor responder 1)
- RND3 (Rho family GTPase 3)
- SAT1 (spermidine/spermine N1-acetyltransferase 1)
- SCG5 (secretogranin V)
- SIK1 (salt inducible kinase 1)
- SLC2A6 (solute carrier family 2 member 6)
- SLC38A2 (solute carrier family 38 member 2)
- SLC3A2 (solute carrier family 3 member 2)
- SLC7A1 (solute carrier family 7 member 1)
- SOD2 (superoxide dismutase 2)
- SORBS1 (sorbin and SH3 domain containing 1)
- STC2 (stanniocalcin 2)
- TBC1D15 (TBC1 domain family member 15)
- TBX3 (T-box transcription factor 3)
- TLE1 (TLE family member 1, transcriptional corepressor)
- TMEM47 (transmembrane protein 47)
- TRIB3 (tribbles pseudokinase 3)
- TRIM2 (tripartite motif containing 2)
- TSC22D3 (TSC22 domain family member 3)
- TUBA1A (tubulin alpha 1a)
- TXNL4B (thioredoxin like 4B)
- UPP1 (uridine phosphorylase 1)
- VEGFA (vascular endothelial growth factor A)
- VIM (vimentin)
- WARS1 (tryptophanyl-tRNA synthetase 1)
- WDR7 (WD repeat domain 7)
- XPOT (exportin for tRNA)

Decreased expression (23):
- ALB (albumin)
- ATF5 (activating transcription factor 5)
- CALB1 (calbindin 1)
- CEACAM6 (CEA cell adhesion molecule 6)
- COL4A5 (collagen type IV alpha 5 chain)
- CRISP3 (cysteine rich secretory protein 3)
- CTSG (cathepsin G)
- EFNB2 (ephrin B2)
- EPCAM (epithelial cell adhesion molecule)
- FOLR1 (folate receptor alpha)
- FZD7 (frizzled class receptor 7)
- GRWD1 (glutamate rich WD repeat containing 1)
- HACD3 (3-hydroxyacyl-CoA dehydratase 3)
- IGHD (immunoglobulin heavy constant delta)
- NUSAP1 (nucleolar and spindle associated protein 1)
- PCLAF (PCNA clamp associated factor)
- PEG10 (paternally expressed 10)
- PRKCD (protein kinase C delta)
- RPL31 (ribosomal protein L31)
- SLPI (secretory leukocyte peptidase inhibitor)
- TACSTD2 (tumor associated calcium signal transducer 2)
- TYMS (thymidylate synthetase)
- ZNF264 (zinc finger protein 264)
